BIX-01338
Homo sapiens, PTMsigDB

Category: sites that change under a drug in P100 assays

Proteins with sites that go up (62):
- BYSL (bystin like): S98 up
- SNX1 (sorting nexin 1): S188 up
- SREK1 (splicing regulatory glutamic acid and lysine rich protein 1): T363 up
- RBM27 (RNA binding motif protein 27): S120 up
- BCLAF1 (BCL2 associated transcription factor 1): S268 up
- ASAP3 (ArfGAP with SH3 domain, ankyrin repeat and PH domain 3): S286 up
- RSL1D1 (ribosomal L1 domain containing 1): S361 up
- NHSL1 (NHS like 1): S1089 up
- ACACA (acetyl-CoA carboxylase alpha): S80 up
- CDK1 (cyclin dependent kinase 1): Y15 up
- PAK4 (p21 (RAC1) activated kinase 4): S104 up
- ZNF638 (zinc finger protein 638): S605 up
- TLE3 (TLE family member 3, transcriptional corepressor): S217 up
- RAP1GAP2 (RAP1 GTPase activating protein 2): S507 up
- IGF2R (insulin like growth factor 2 receptor): S2484 up
- LDB1 (LIM domain binding 1): S302 up
- LARP7 (La ribonucleoprotein 7, transcriptional regulator): S261 up
- FLNA (filamin A): S1084 up
- SENP6 (SUMO specific peptidase 6): S221 up
- CDK3 (cyclin dependent kinase 3): Y15 up
- ABI1 (abl interactor 1): S225 up
- STK10 (serine/threonine kinase 10): T952 up
- TRIM28 (tripartite motif containing 28): S473 up
- EHBP1L1 (EH domain binding protein 1 like 1): S1273 up
- SP1 (Sp1 transcription factor): S7 up
- PUM1 (pumilio RNA binding family member 1): S209 up
- ADD3 (adducin 3): S681 up
- H1-10 (H1.10 linker histone): S31 up
- SLC9A1 (solute carrier family 9 member A1): S693 up
- TPD52L2 (TPD52 like 2): S96 up
- PCM1 (pericentriolar material 1): S93 up
- SIPA1L1 (signal induced proliferation associated 1 like 1): S1127 up
- CARHSP1 (calcium regulated heat stable protein 1): S30 up
- SYNGR2 (synaptogyrin 2): S3 up
- ZC3H18 (zinc finger CCCH-type containing 18): S868 up
- NCOA3 (nuclear receptor coactivator 3): S857 up
- AHNAK (AHNAK nucleoprotein): S3220 up
- NPM1 (nucleophosmin 1): T199 up
- ARFGAP1 (ARF GTPase activating protein 1): S361 up
- NCKAP5 (NCK associated protein 5): S1156 up
- ZNHIT6 (zinc finger HIT-type containing 6): S25 up
- NCOR2 (nuclear receptor corepressor 2): S67 up
- MARCKSL1 (MARCKS like 1): S36 up
- LENG1 (leukocyte receptor cluster member 1): S59 up
- LMNB1 (lamin B1): S23 up; S393 up
- EIF4G1 (eukaryotic translation initiation factor 4 gamma 1): S1092 up; S1185 up
- CTTN (cortactin): T401 up
- TLE1 (TLE family member 1, transcriptional corepressor): S286 up
- CDK2 (cyclin dependent kinase 2): Y15 up
- EPS8 (EGFR pathway substrate 8, signaling adaptor): S659 up
- LUC7L2 (LUC7 like 2, pre-mRNA splicing factor): T17 up
- BAG3 (BAG cochaperone 3): S173 up
- TK1 (thymidine kinase 1): S13 up
- ARHGEF17 (Rho guanine nucleotide exchange factor 17): S546 up
- HACD3 (3-hydroxyacyl-CoA dehydratase 3): S114 up
- PLEC (plectin): S4382 up
- MCM2 (minichromosome maintenance complex component 2): S13 up
- PRRC2A (proline rich coiled-coil 2A): S456 up
- PRKD2 (protein kinase D2): S197 up
- MARK3 (microtubule affinity regulating kinase 3): S419 up
- PPIP5K2 (diphosphoinositol pentakisphosphate kinase 2): S1006 up
- EDC4 (enhancer of mRNA decapping 4): S729 up

Proteins with sites that go down (54):
- ABCC1 (ATP binding cassette subfamily C member 1 (ABCC1 blood group)): S930 down
- AFDN (afadin, adherens junction formation factor): S1799 down
- AHSG (alpha 2-HS glycoprotein): S138 down
- CCDC8 (coiled-coil domain containing 8 subunit of 3M complex): S142 down
- CEP131 (centrosomal protein 131): S78 down
- CFL2 (cofilin 2): S3 down
- CHAF1A (chromatin assembly factor 1 subunit A): T259 down
- CHMP2B (charged multivesicular body protein 2B): S187 down
- CTPS1 (CTP synthase 1): S562 down
- CWC22 (CWC22 spliceosome associated protein): S829 down
- DNMT1 (DNA methyltransferase 1): S1105 down
- DNTTIP1 (deoxynucleotidyltransferase terminal interacting protein 1): S161 down
- ERRFI1 (ERBB receptor feedback inhibitor 1): S369 down
- FAM76B (family with sequence similarity 76 member B): S193 down
- FOXK1 (forkhead box K1): S445 down
- FOXK2 (forkhead box K2): S398 down
- FOXO3 (forkhead box O3): S253 down
- GTF2F1 (general transcription factor IIF subunit 1): T389 down
- HDGFL2 (HDGF like 2): S454 down
- HNRNPU (heterogeneous nuclear ribonucleoprotein U): S26 down
- HSP90AB1 (heat shock protein 90 alpha family class B member 1): S255 down
- HUWE1 (HECT, UBA and WWE domain containing E3 ubiquitin protein ligase 1): S3555 down; S1084 down
- IRF2BPL (interferon regulatory factor 2 binding protein like): S659 down
- LAD1 (ladinin 1): S272 down
- MACF1 (microtubule actin crosslinking factor 1): T2020 down
- MAF1 (MAF1 negative regulator of RNA polymerase III): S75 down
- MAP1B (microtubule associated protein 1B): S614 down
- MBD3 (methyl-CpG binding domain protein 3): S85 down
- MICAL3 (microtubule associated monooxygenase, calponin and LIM domain containing 3): S1649 down
- MORC2 (MORC family CW-type zinc finger 2): T717 down
- MPRIP (myosin phosphatase Rho interacting protein): T542 down
- NFRKB (nuclear factor related to kappaB binding protein): S298 down
- PABIR1 (PP2A Aalpha (PPP2R1A) and B55A (PPP2R2A) interacting phosphatase regulator 1): S147 down
- PHF6 (PHD finger protein 6): S155 down
- PPIG (peptidylprolyl isomerase G): S687 down
- PTPN12 (protein tyrosine phosphatase non-receptor type 12): S19 down
- RANBP10 (RAN binding protein 10): S386 down
- RBM26 (RNA binding motif protein 26): S127 down
- RBMX2 (RNA binding motif protein X-linked 2): S272 down
- RFC1 (replication factor C subunit 1): T506 down
- RNF169 (ring finger protein 169): S247 down
- RPL30 (ribosomal protein L30): S10 down
- SEC61B (SEC61 translocon subunit beta): S17 down
- SENP2 (SUMO specific peptidase 2): S333 down
- SETD2 (SET domain containing 2, histone lysine methyltransferase): S532 down; T2056 down
- SHROOM2 (shroom family member 2): S974 down
- SLAIN2 (SLAIN family member 2): S357 down
- SPATS2L (spermatogenesis associated serine rich 2 like): S135 down
- SPTBN1 (spectrin beta, non-erythrocytic 1): S2102 down
- UBAP2L (ubiquitin associated protein 2 like): S609 down
- UBTF (upstream binding transcription factor): S389 down
- ULK1 (unc-51 like autophagy activating kinase 1): S605 down
- WASL (WASP like actin nucleation promoting factor): S430 down
- ZFC3H1 (zinc finger C3H1-type containing): S949 down

Proteins with sites that go both ways (6):
- SRRM2 (serine/arginine repetitive matrix 2): T1511 down; S2702 up
- EEF2 (eukaryotic translation elongation factor 2): Y434 down; T57 up
- LARP1 (La ribonucleoprotein 1, translational regulator): S548 up; S521 down
- DBNL (drebrin like): T291 down; S275 up
- EIF4ENIF1 (eukaryotic translation initiation factor 4E nuclear import factor 1): S670 down; S138 up
- CEP170 (centrosomal protein 170): S359 up; S446 down
